Organism: Mus musculus
Source: Enrichr library RNAseq Automatic GEO Signatures Mouse
Set type: genes differentially expressed between conditions of a GEO RNA-seq study

Up-regulated or higher (250):
Mvp, Palm, Islr2, Cmtm6, Cnpy3, Tmem205, C1qtnf1, Pcolce, Nenf, Gpx4, Phf1, Camk2n1, Pcolce2, Ctsh, Mavs, Bmp6, Pepd, Lysmd2, Mst1r, Spsb1, Aldoa, Trf, Clip2, Glul, Papln,
Nme3, Tshz1, Slc8b1, Chst7, Ebp, Sqstm1, Emp3, H6pd, Ctsz, Selenok, Pigp, Psenen, Plod1, Il4ra, Ssr4, Tpbgl, Aldh2, St6galnac6, Gstp1, Cmah, Tcta, Slc48a1, Tmem219, Mrpl48, Serpinb9b,
Pcdhgc3, Unc93b1, Arsa, Tmub1, Evi2a, Bola1, Pla1a, Slc39a3, Dhrs7, Ttc38, Wfdc17, Med28, Sdf4, Htra3, Sardh, Slc9a9, Psme2, Cstb, Tnfsf12, Plekha6, Tmem160, Gabarapl1, Rabac1, Pcsk6, Nr1d1,
Atp9a, Slc6a7, Pknox1, Zbtb7c, Htra1, Adgrd1, Spryd3, Nbl1, Fmnl1, Ehbp1l1, Espn, Gpx3, Taf10, Hexb, Col15a1, Slc41a3, Bean1, Wbp2, Rhbdd1, Hcfc1r1, Mrc2, Gfra1, Dpp4, Cebpa, Tnfrsf1b,
Lynx1, Cd14, Chrd, Rtn1, Os9, Plaat3, Iah1, Fads1, Nid1, Akr1b1, Susd6, Klhl26, Crip2, Got1, Atp6v1f, GM15662, Gal3st2, AI837181, Stc2, Ephx1, Glmp, Cd248, Hexa, Nsg1, Mmp19,
Bnip3, Tspo, Arrb1, Smim11, Sigmar1, Slco2b1, Card14, Bola3, Snx33, Rogdi, D630003M21Rik, Fxyd1, Map3k6, Slc33a2, Tmem106a, Entpd2, Sqor, Scarb2, Crispld2, Colgalt2, Gaa, Rarres2, Tusc2, Clec3b, Fth1,
Smim12, Fbxo6, CAAA01147332.1, Gfpt2, Engase, Necab1, Angptl7, Col5a3, Ndufs7, Duoxa1, Il3ra, Gal3st2b, Retnla, Chmp2a, Cyb5a, Sema3b, Xpnpep2, Ret, Sdf2l1, Ndufaf8, Apoe, Aldh3b1, Syk, Sirpa, Uqcc2,
Ackr3, Rras, G0s2, Gm7117, Kif13b, Agtrap, Cd99l2, Steap3, Actg1, Txnip, Fkbp2, Cnp, Pi16, Gpx1, Axl, Crip1, Cst3, Cltb, Ece1, Stat5a, Gpi1, Esr1, Hmcn2, Adamtsl2, Bola2,
Ptgr3, BC004004, Mcee, Cyba, Gstm5, Mrps28, Tnfaip2, Naglu, Tmem50a, Efhd1, Mpv17l2, Tns2, Vwa1, Serpinf1, Islr, Adamtsl3, Medag, BC031181, Cndp2, Plekho2, S100a13, Prelp, Ehd2, Psen2, Ackr4,
Selenbp1, Ctsb, Scara5, Selenom, Selenop, Il6ra, Reep5, Serpinb6a, Lrrn4cl, Acvrl1, Mthfd1, Gstm4, Mafk, Amigo1, Dnase1l1, Kremen1, S100a16, Jup, Igfbp3, S100a6, Capn5, P2ry2, Fdx1, Orai3, Fbln2

Down-regulated or lower (250):
Gnai1, Aspm, Nemp2, Smc4, Plekhg2, Foxd1, Samd5, Bmp3, Flt3, Stfa2, Chn2, Zdhhc2, Zfp663, Chfr, Ankrd16, Or2t43, Nusap1, Slitrk6, Muc13, Myb, Map1b, Zfp318, Srsf10, Neil3, Trrap,
Krt36, Cacnb2, Clca3a1, Ptger4, Fabp7, Mmp16, Plk4, Foxl1, Galnt17, Ednra, Spn, Zeb2, Tnfrsf19, Guf1, Gucy1a1, Thbs4, Zfp397, Mcph1, Kif15, Tcea1-ps1, Zfp804b, Cdc27, Adcy2, Serinc2, Bora,
Syt6, Lgr5, Marchf7, Ark2c, Gas2l3, Zfp367, Oacyl, Glrb, Ltf, Ect2, Clcn2, Esco2, Tcf12, H2bc13, Col27a1, Atad2, Erbb3, Zdbf2, Ankle1, Gm21092, Rab37, Filip1l, Ptprz1, Hells, Garem1,
Shcbp1, 2610005L07Rik, Slc35f1, E2f7, Ckap2, Id4, Dclk2, Hmmr, Asxl3, Insc, Gucy1b1, Brca2, Snai2, Gata3, Diaph3, Hhip, Epha3, Slf2, Ccn4, Cip2a, Gm9930, Snx31, Agt, Knl1, Tia1,
Ska3, Ca3, Elane, Fat3, Arhgef26, Klf8, Npy, Uty, C1qtnf3, Rspo3, Kdm5d, Kif14, Tiam2, Zdhhc20, Epha7, Sgo2a, Myef2, Stag3, BC100530, Zfp57, Ankrd10, Lcorl, Rad18, Ndst3, Tead1,
Ptch2, Gm7734, Ireb2, Cfap53, Mpl, Fam135a, Hectd2, Prss35, Ndc80, Pakap, Dntt, Epm2aip1, Kif20b, Lef1, Arhgef39, Gli1, Rbmx, Arid3b, Syt12, Zfp184, Xpo1, Nbea, Rab44, Mphosph9, Hey2,
Esyt3, Tspan11, Rad51ap1, Mns1, Trpc4, Tnn, Cfap69, Zfp711, Adgrl3, Zfp62, Ttc3, Rnf43, Ica1l, Gria3, Kif11, Gm6483, Heph, Ptp4a1, Lcn2, Atad5, Ano5, Bclaf1, St8sia2, Eif2s3y, Kif4,
Mki67, Plppr3, Smc2, Ppip5k2, Cdc7, Ddx3y, Auts2, Tut4, G2e3, Ccdc68, Rag1, Smarca1, Ngp, Sele, Ncapg2, Ahsa2, Tmeff1, Prxl2a, Cenpe, Raph1, Vav3, Hnf4a, Specc1, Tpm3-rs7, Glmn,
Kif23, Arhgap33, Esm1, Pwwp3b, Gpr176, Ncapg, Cstdc4, Psip1, Agtr2, Plekhd1, Tmem132c, Zfp606, Nuf2, Topbp1, Wdhd1, Depdc1a, Ralgps2, Cenpf, Wnk3, Brwd1, Nnat, Mpo, Ttk, Ccdc3, Zfp157,
Ntng1, Pak3, Stfa3, Mageb18, Simc1, Tet2, Pif1, Foxc2, Gramd1c, Mis18bp1, Pcm1, Ezh2, Col24a1, Nrbp2, Lin9, Elovl2, Rev3l, Ccp110, Psme4, Nr2f2, Slc38a1, Parpbp, Usp47, Pabpc4l, Bcl11a

Set: Subpopulation Periostin-Expressing Maturation Birth GSE144587 1
Study: GSE144587
